Organism: Homo sapiens
Source: Enrichr library LINCS L1000 Chem Pert
Set type: genes differentially expressed after treatment with a drug or compound
Resource: https://clue.io/

Up-regulated or higher (137):
- NR0B1 (nuclear receptor subfamily 0 group B member 1)
- DYNC1LI2 (dynein cytoplasmic 1 light intermediate chain 2)
- CFH (complement factor H)
- CDV3 (CDV3 homolog)
- COPS8 (COP9 signalosome subunit 8)
- SNHG20 (small nucleolar RNA host gene 20)
- LAMB4 (laminin subunit beta 4)
- LOC100507009
- IFT122 (intraflagellar transport 122)
- HNRNPA3 (heterogeneous nuclear ribonucleoprotein A3)
- ASRGL1 (asparaginase and isoaspartyl peptidase 1)
- CD55 (CD55 molecule (Cromer blood group))
- GTF2H2B (general transcription factor IIH subunit 2B (pseudogene))
- EID1 (EP300 interacting inhibitor of differentiation 1)
- KIR2DS3 (killer cell immunoglobulin like receptor, two Ig domains and short cytoplasmic tail 3)
- BRAP (BRCA1 associated protein)
- ITGB3 (integrin subunit beta 3)
- CLDN7 (claudin 7)
- TANK (TRAF family member associated NFKB activator)
- TOX4 (TOX high mobility group box family member 4)
- PHC1 (polyhomeotic homolog 1)
- IQGAP1 (IQ motif containing GTPase activating protein 1)
- ARID4A (AT-rich interaction domain 4A)
- NR4A3 (nuclear receptor subfamily 4 group A member 3)
- CDKN2A (cyclin dependent kinase inhibitor 2A)
- LHCGR (luteinizing hormone/choriogonadotropin receptor)
- CMTM6 (CKLF like MARVEL transmembrane domain containing 6)
- PVALB (parvalbumin)
- CHD8 (chromodomain helicase DNA binding protein 8)
- ITGBL1 (integrin subunit beta like 1)
- C2CD2L (C2CD2 like)
- PPFIA1 (PPFI scaffold protein A1)
- CHRNA4 (cholinergic receptor nicotinic alpha 4 subunit)
- SEC63 (SEC63 protein translocation regulator)
- IFI44L (interferon induced protein 44 like)
- IDH3G (isocitrate dehydrogenase (NAD(+)) 3 non-catalytic subunit gamma)
- CCDC7 (coiled-coil domain containing 7)
- DDX28 (DEAD-box helicase 28)
- NPHP4 (nephrocystin 4)
- KIR3DL1 (killer cell immunoglobulin like receptor, three Ig domains and long cytoplasmic tail 1)
- NPRL3 (NPR3 like, GATOR1 complex subunit)
- LRTM1 (leucine rich repeat transmembrane protein 1)
- CHL1 (cell adhesion molecule L1 like)
- MTCL1 (microtubule crosslinking factor 1)
- EI24 (EI24 autophagy associated transmembrane protein)
- BCKDHB (branched chain keto acid dehydrogenase E1 subunit beta)
- SMYD3 (SET and MYND domain containing 3)
- APOC4 (apolipoprotein C4)
- IDH3B (isocitrate dehydrogenase (NAD(+)) 3 non-catalytic subunit beta)
- KIF22 (kinesin family member 22)
- NRF1 (nuclear respiratory factor 1)
- APOA1 (apolipoprotein A1)
- MLN (motilin)
- WWC2 (WW and C2 domain containing 2)
- NFIB (nuclear factor I B)
- HTT (huntingtin)
- KNOP1 (lysine rich nucleolar protein 1)
- DGCR6L (DiGeorge syndrome critical region gene 6 like)
- CCL18 (C-C motif chemokine ligand 18)
- TBC1D1 (TBC1 domain family member 1)
- ENTPD7 (ectonucleoside triphosphate diphosphohydrolase 7)
- AK2 (adenylate kinase 2)
- TP53AIP1 (tumor protein p53 regulated apoptosis inducing protein 1)
- APOD (apolipoprotein D)
- CHPF2 (chondroitin polymerizing factor 2)
- BMP3 (bone morphogenetic protein 3)
- ATXN10 (ataxin 10)
- CA5BP1 (carbonic anhydrase 5B pseudogene 1)
- NPR2 (natriuretic peptide receptor 2)
- DPT (dermatopontin)
- JUN (Jun proto-oncogene, AP-1 transcription factor subunit)
- AURKA (aurora kinase A)
- CDIP1 (cell death inducing p53 target 1)
- KCNMA1 (potassium calcium-activated channel subfamily M alpha 1)
- CD164 (CD164 molecule)
- CASQ2 (calsequestrin 2)
- TFDP2 (transcription factor Dp-2)
- NSUN6 (NOP2/Sun RNA methyltransferase 6)
- ZNF329 (zinc finger protein 329)
- BCLAF1 (BCL2 associated transcription factor 1)
- EDNRB (endothelin receptor type B)
- PGRMC1 (progesterone receptor membrane component 1)
- IMPG1 (interphotoreceptor matrix proteoglycan 1)
- CCND2 (cyclin D2)
- IER3IP1 (immediate early response 3 interacting protein 1)
- HSPA1L (heat shock protein family A (Hsp70) member 1 like)
- ERAL1 (Era like 12S mitochondrial rRNA chaperone 1)
- NPHP1 (nephrocystin 1)
- DOCK9 (dedicator of cytokinesis 9)
- NRG1 (neuregulin 1)
- PRPF18 (pre-mRNA processing factor 18)
- CLOCK (clock circadian regulator)
- CARMIL1 (capping protein regulator and myosin 1 linker 1)
- IGF2R (insulin like growth factor 2 receptor)
- CCDC25 (coiled-coil domain containing 25)
- GTF2E2 (general transcription factor IIE subunit 2)
- TAPBPL (TAP binding protein like)
- DPM2 (dolichyl-phosphate mannosyltransferase subunit 2, regulatory)
- DECR2 (2,4-dienoyl-CoA reductase 2)
- IGFALS (insulin like growth factor binding protein acid labile subunit)
- GATD3 (glutamine amidotransferase class 1 domain containing 3)
- ANGEL2 (angel homolog 2)
- LILRB3 (leukocyte immunoglobulin like receptor B3)
- EFCAB11 (EF-hand calcium binding domain 11)
- NR0B2 (nuclear receptor subfamily 0 group B member 2)
- ZNF83 (zinc finger protein 83)
- PNP (purine nucleoside phosphorylase)
- KAZALD1 (Kazal type serine peptidase inhibitor domain 1)
- C14orf93 (chromosome 14 open reading frame 93)
- PTPRJ (protein tyrosine phosphatase receptor type J)
- GART (phosphoribosylglycinamide formyltransferase, phosphoribosylglycinamide synthetase, phosphoribosylaminoimidazole synthetase)
- ZNF821 (zinc finger protein 821)
- AHNAK (AHNAK nucleoprotein)
- BRD4 (bromodomain containing 4)
- CAPN10 (calpain 10)
- NRXN2 (neurexin 2)
- NR2E3 (nuclear receptor subfamily 2 group E member 3)
- MIIP (migration and invasion inhibitory protein)
- HUNK (hormonally up-regulated Neu-associated kinase)
- IL22RA1 (interleukin 22 receptor subunit alpha 1)
- KNL1 (kinetochore scaffold 1)
- LDB3 (LIM domain binding 3)
- GNG5 (G protein subunit gamma 5)
- KRT4 (keratin 4)
- DNPH1 (2'-deoxynucleoside 5'-phosphate N-hydrolase 1)
- PROM1 (prominin 1)
- AHCYL2 (adenosylhomocysteinase like 2)
- COLGALT2 (collagen beta(1-O)galactosyltransferase 2)
- PITPNM1 (phosphatidylinositol transfer protein membrane associated 1)
- MAGOHB (mago homolog B, exon junction complex subunit)
- ADSL (adenylosuccinate lyase)
- CAMK2B (calcium/calmodulin dependent protein kinase II beta)
- ILK (integrin linked kinase)
- PRR5 (proline rich 5)
- IDUA (alpha-L-iduronidase)
- NUDT21 (nudix hydrolase 21)
- RNF34 (ring finger protein 34)

Down-regulated or lower (137):
- ABLIM1 (actin binding LIM protein 1)
- ADAM11 (ADAM metallopeptidase domain 11)
- ADAMTS8 (ADAM metallopeptidase with thrombospondin type 1 motif 8)
- ADCK2 (aarF domain containing kinase 2)
- ADH5 (alcohol dehydrogenase 5 (class III), chi polypeptide)
- AGK (acylglycerol kinase)
- AICDA (activation induced cytidine deaminase)
- AJAP1 (adherens junctions associated protein 1)
- ALDOC (aldolase, fructose-bisphosphate C)
- AMBN (ameloblastin)
- AMBP (alpha-1-microglobulin/bikunin precursor)
- ANGPTL2 (angiopoietin like 2)
- ANKRD10 (ankyrin repeat domain 10)
- AOAH (acyloxyacyl hydrolase)
- AOC4P (amine oxidase copper containing 4, pseudogene)
- APLP2 (amyloid beta precursor like protein 2)
- AQP4 (aquaporin 4)
- ARHGAP25 (Rho GTPase activating protein 25)
- ARHGAP32 (Rho GTPase activating protein 32)
- ARID3B (AT-rich interaction domain 3B)
- ATP2C1 (ATPase secretory pathway Ca2+ transporting 1)
- ATP8B4 (ATPase phospholipid transporting 8B4 (putative))
- AUH (AU RNA binding methylglutaconyl-CoA hydratase)
- AURKB (aurora kinase B)
- BABAM2 (BRISC and BRCA1 A complex member 2)
- BACH1 (BTB domain and CNC homolog 1)
- BBS9 (Bardet-Biedl syndrome 9)
- BIRC3 (baculoviral IAP repeat containing 3)
- BMPR1A (bone morphogenetic protein receptor type 1A)
- CACNA1I (calcium voltage-gated channel subunit alpha1 I)
- CAMK1G (calcium/calmodulin dependent protein kinase IG)
- CASP3 (caspase 3)
- CCDC33 (coiled-coil domain containing 33)
- CCNT2 (cyclin T2)
- CD2BP2 (CD2 cytoplasmic tail binding protein 2)
- CD3G (CD3 gamma subunit of T-cell receptor complex)
- CD4 (CD4 molecule)
- CEBPB (CCAAT enhancer binding protein beta)
- CEP131 (centrosomal protein 131)
- CEP83 (centrosomal protein 83)
- CHRNA5 (cholinergic receptor nicotinic alpha 5 subunit)
- CHTOP (chromatin target of PRMT1)
- CNIH1 (cornichon family member 1)
- CREBBP (CREB binding lysine acetyltransferase)
- CTRL (chymotrypsin like)
- CTSD (cathepsin D)
- CX3CR1 (C-X3-C motif chemokine receptor 1)
- CYP4A11 (cytochrome P450 family 4 subfamily A member 11)
- CYP7B1 (cytochrome P450 family 7 subfamily B member 1)
- DAXX (death domain associated protein)
- DDX41 (DEAD-box helicase 41)
- DEPDC5 (DEP domain containing 5, GATOR1 subcomplex subunit)
- DMAC2L (distal membrane arm assembly component 2 like)
- DNAAF2 (dynein axonemal assembly factor 2)
- DSN1 (DSN1 component of MIS12 kinetochore complex)
- DUS1L (dihydrouridine synthase 1 like)
- DUSP1 (dual specificity phosphatase 1)
- ECH1 (enoyl-CoA hydratase 1)
- EDNRB (endothelin receptor type B)
- EED (embryonic ectoderm development)
- EGFR (epidermal growth factor receptor)
- EGR4 (early growth response 4)
- EPB41L1 (erythrocyte membrane protein band 4.1 like 1)
- ERAP1 (endoplasmic reticulum aminopeptidase 1)
- ERGIC3 (ERGIC and golgi 3)
- FAM13A (family with sequence similarity 13 member A)
- FAM149A (family with sequence similarity 149 member A)
- FBXO41 (F-box protein 41)
- FBXW12 (F-box and WD repeat domain containing 12)
- FCER1G (Fc epsilon receptor Ig)
- FKBP8 (FKBP prolyl isomerase 8)
- FLOT1 (flotillin 1)
- GABRA4 (gamma-aminobutyric acid type A receptor subunit alpha4)
- GADD45A (growth arrest and DNA damage inducible alpha)
- GAP43 (growth associated protein 43)
- GFPT1 (glutamine--fructose-6-phosphate transaminase 1)
- GM2A (ganglioside GM2 activator)
- GNPDA1 (glucosamine-6-phosphate deaminase 1)
- GNS (glucosamine (N-acetyl)-6-sulfatase)
- GOSR1 (golgi SNAP receptor complex member 1)
- GOSR2 (golgi SNAP receptor complex member 2)
- GRAMD1C (GRAM domain containing 1C)
- GUCA2B (guanylate cyclase activator 2B)
- H4C11 (H4 clustered histone 11)
- HAND2 (heart and neural crest derivatives expressed 2)
- HDGFL3 (HDGF like 3)
- HFE (homeostatic iron regulator)
- HLA-B (major histocompatibility complex, class I, B)
- HOXD10 (homeobox D10)
- HROB (homologous recombination factor with OB-fold)
- HSF1 (heat shock transcription factor 1)
- IARS2 (isoleucyl-tRNA synthetase 2, mitochondrial)
- ICAM3 (intercellular adhesion molecule 3)
- IDS (iduronate 2-sulfatase)
- IPO13 (importin 13)
- JMJD6 (jumonji domain containing 6, arginine demethylase and lysine hydroxylase)
- KCNH1 (potassium voltage-gated channel subfamily H member 1)
- KLHL21 (kelch like family member 21)
- KRT8P12 (keratin 8 pseudogene 12)
- LARP7 (La ribonucleoprotein 7, transcriptional regulator)
- LIPA (lipase A, lysosomal acid type)
- LRP10 (LDL receptor related protein 10)
- MNAT1 (MNAT1 component of CDK activating kinase)
- MYLK (myosin light chain kinase)
- NALF2 (NALCN channel auxiliary factor 2)
- NOSIP (nitric oxide synthase interacting protein)
- NOTCH1 (notch receptor 1)
- NUP93 (nucleoporin 93)
- NUSAP1 (nucleolar and spindle associated protein 1)
- OSGIN1 (oxidative stress induced growth inhibitor 1)
- OXA1L (OXA1L mitochondrial inner membrane insertase)
- PCM1 (pericentriolar material 1)
- PFKL (phosphofructokinase, liver type)
- PLAAT1 (phospholipase A and acyltransferase 1)
- PLSCR3 (phospholipid scramblase 3)
- PPP1R17 (protein phosphatase 1 regulatory subunit 17)
- PRKAR1A (protein kinase cAMP-dependent type I regulatory subunit alpha)
- PSMA7 (proteasome 20S subunit alpha 7)
- PSME2 (proteasome activator subunit 2)
- PSMF1 (proteasome inhibitor subunit 1)
- RPN1 (ribophorin I)
- SESN1 (sestrin 1)
- SLC52A1 (solute carrier family 52 member 1)
- SORBS3 (sorbin and SH3 domain containing 3)
- SPOCK3 (SPARC (osteonectin), cwcv and kazal like domains proteoglycan 3)
- STAT1 (signal transducer and activator of transcription 1)
- STAT5B (signal transducer and activator of transcription 5B)
- TAF6 (TATA-box binding protein associated factor 6)
- TFDP1 (transcription factor Dp-1)
- TMEM97 (transmembrane protein 97)
- USP14 (ubiquitin specific peptidase 14)
- XPNPEP1 (X-prolyl aminopeptidase 1)
- ZNF586 (zinc finger protein 586)
- ZNF638 (zinc finger protein 638)
- ZSCAN18 (zinc finger and SCAN domain containing 18)
- ZSCAN5A (zinc finger and SCAN domain containing 5A)
- ZSWIM1 (zinc finger SWIM-type containing 1)

Set: CPC009 MCF7 6H-BRD-K26304855-10.0
